GPR142 knockdown 96h HT29
Homo sapiens, Enrichr library L1000 Kinase and GPCR Perturbations

Set type: genes differentially expressed after knockdown, knockout, mutation or overexpression of the named gene
Resource: https://clue.io/

Up-regulated or higher (300):
AAAS, ACOT11, ACOT13, ACVR1B, ADAM15, ADAM29, ADCY10, ADH1C, AGPS, AGTR2, ALG12, ALG13, AMBP, APLP1, APOBEC3F, ARHGDIA, ARHGEF7, ARL4D, ARMC9, ATF6, ATXN8OS, B4GALT7, BACH1, BBS9, BCAT2,
BNIP3, BRAP, BTF3, BTRC, C13ORF41, CADM1, CCDC144A, CCDC9, CCL16, CCR4, CCT8L2, CD22, CD3G, CD79B, CDC50A, CDKN1B, CEP170B, CEP295, CES3, CHRNA9, CIITA, CLDN7, CLEC4E, CLSTN3, CLUL1,
COL4A1, COLEC10, CRYBA4, CSNK1E, CSPG4, CXCL2, CXCR1, CYLC2, CYP2C8, CYP2U1, DAO, DCAF11, DCAF13, DDX49, DGCR2, DGLUCY, DHRS3, DIAPH2-AS1, DNAAF11, DNAH9, DNASE1L3, ECH1, EHMT1, ENTR1, ENTREP2,
EPB41L4A-DT, EPHA3, ERN1, EVX1, EXD3, EZH1, F13B, FAM117A, FAM153A, FAM174B, FAM182B, FHOD1, FIG4, FKBPL, FLCN, FRAS1, FZD3, GABPB1-IT1, GAD2, GAL3ST4, GFER, GFM1, GMEB2, GNL2, GPR88,
GPX2, GRIN2A, GRM6, GRN, GTF3C2, GUCA1A, GUCY1B2, H2BC13, HABP4, HAO2, HDLBP, HEMK1, HIVEP3, HLA-E, HLCS, HNF4G, HPCAL4, HRAS, HRK, HTRA2, IFNA10, IFT57, IGKV1D-8, IGL, INE1,
IQCK, IRX4, IZUMO4, JAG2, KATNIP, KCNK10, KDM4B, KIAA0040, KIAA0509, KLHDC2, KLHL36, KLRD1, KLRF1, KPLCE, LAMA4, LARP6, LINC00474, LINC01587, LNPEP, LOC441601, LTA, LUZP4, LY6G6C, MAGEC2, MAGI1,
MAGI2, MANBA, MAP3K10, MAPK3, MAPRE3, MASP2, MC5R, MEF2A, MEPE, MFSD11, MMP1, MMP17, MTNR1A, MUC1, MUTYH, MZT2B, N4BP3, NAA11, NAA40, NASP, NCOA2, NCR1, NCSTN, NDST1, NEUROD2,
NF1, NGRN, NHERF4, NMBR, NPDC1, NPY4R, NSUN7, NYX, OPRPN, OR1F2P, OR3A3, OR6A2, OR7A17, OR7E24, P2RX5, PACRG, PCBP3, PCDHGB5, PCSK6, PDAP1, PDE8B, PDHA2, PEX13, PITPNM1, PLA2R1,
PLCL2, PLOD1, PON2, POT1, PPFIA3, PPP5C, PQBP1, PREX2, PROZ, PRRG3, PRRX2, PRSS8, PSG11, RAB28, RAB3GAP1, RAPGEF4, RASSF7, REL, REX1BD, RHEB, RHOBTB2, RHPN1-AS1, RIPPLY3, RNF17, RPAP3,
RPL37, RPS28, RPS6, RPS8, SAXO6, SCNN1B, SCRIB, SDC3, SELENBP1, SEMA4F, SERGEF, SEZ6L, SH3GL1, SHOX, SIT1, SLC17A7, SLC25A21, SLC25A30, SLC2A2, SLC30A10, SMAD3, SMARCC2, SMURF1, SOX21, SP4,
SPAG7, SPP2, SRCAP, SSTR3, SSX7, ST8SIA4, STAP1, STXBP3, STXBP5L, SUGP1, SULT2A1, SULT4A1, SYN2, TAAR3P, TAOK2, TAPT1, TAS2R13, TAT, TCP11, TDRD12, TESMIN, TFCP2, TFCP2L1, TFIP11, THG1L,
TLN2, TMEM212, TMOD2, TRD, TREX2, TSBP1, TTC9, TULP2, UGT2B4, ULBP1, ULK4, UTP14A, VPS13D, XCL1, ZFR2, ZNF117, ZNF224, ZNF263, ZNF471, ZNF506, ZNF544, ZNF665, ZNF692, ZNF816, ZPBP

Down-regulated or lower (300):
RTL10, RPS3A, TSPY1, UGDH, TAS2R9, TAFAZZIN, NPHS1, ZNF696, CSTF1, DUOX1, DPF2, HRC, TRPM2, HTN3, STX12, ACOX1, RPS18, MYH15, ADAMTSL4, KLHL23, PTGS2, COL5A2, TEP1, CRYGC, DHCR7,
METTL13, BMP8A, TPM3, SIK3, BCAP31, AGTPBP1, TNNI3K, VPS8, RBPMS, NUP205, FIRRM, FTH1P5, AVPR2, THNSL1, KIF20B, FEN1, PLAC4, LAIR2, WNT8B, SLC35E3, EPHA7, PSMC3IP, TGFB3, RARS2, GPR32,
CHRNB2, ADRB3, POLB, PPIP5K2, LENEP, GPR107, PGGT1B, HEXA-AS1, ARHGAP1, PHLDA3, NSDHL, DDX23, SMARCA1, VSX1, PF4V1, SIRT5, AVL9, ACTN3, TAS2R4, FAM3A, CUL5, MAML1, CCDC70, TMEM231, OR2H1,
ANXA2P3, CASR, MYOZ1, PDK4, KIR3DX1, H3-3B, FOXL1, ADAM7, PIGH, IDH3G, NES, BAIAP2L2, C1orf50, PLK3, NUDCD3, SLC8A1, ZKSCAN3, SPACA1, PCYT1B, AKAP5, FAM204A, POGLUT1, MIF, DHDDS, ANGEL2,
MBL1P, RSU1, HDAC3, CNTN2, TEX13B, CEBPB, TIMP3, ETNK1, HSPA8, APBA2, MAPRE1, LOC100130331, TEX261, CCNB2, LARGE1, TRDN, RSPH6A, MACF1, RAC1, SLC25A17, GRM7, TNIP1, RABIF, GK, SLC35F2,
GATA2, CLIC4, MXRA8, UBR4, GEMIN7, PRODH2, MPG, IMMT, RPLP0, MARCKSL1, PDE11A, CDX4, PVALB, MCUR1, RGS9, SPAG1, ACSF2, NKAIN1, PRKAG2, ZNF442, ZNF839, S100A3, NPY2R, CHRND, ADGRE3,
YARS2, AQP2, PCGF2, DLD, CSRP3, LRRC49, PGC, SEC22B, C1orf174, IBA57, RPL7A, NABP1, MRPL20, LMAN2L, OR12D2, ACKR1, CHMP7, DRICH1, SAP30L, NDST4, NT5M, ZSCAN2, GCLM, RASSF8, CST4,
GRM1, PHKG1, AMELY, ZDHHC6, PSME3IP1, SYNPO2L, CCNG2, YIF1B, FOXP3, RASAL2, GABRA6, CAMK2A, DUSP3, NRTN, RHOT2, PDX1, CDC23, PFKM, CCNT1, MATCAP2, MFF, TMEM187, IPO4, NPHS2, ZBTB33,
ICMT, NECTIN1, TTC39A, PRM1, VPS33B, ITSN1, MAGEL2, UBE2A, AGBL5, RPS23, EBNA1BP2, TNR, CELF1, NKX2-8, DOCK5, C9orf40, PSD4, THAP1, AKIP1, EGFL7, CALCR, TCP10L3, DNMT3L, DZIP1, HNF1B,
ZNF268, MED18, CSF2, PXMP2, RAB5IF, PYGO1, TUBG2, ZNF22, NAP1L2, LSAMP, HNF4A, IL12A, GPRIN2, ALDOAP2, GABRG3, NFYA, MCF2L2, VIPR2, CAPN10, PDE6G, TIMM8A, SENP5, RPL3L, NUP107, TRPC3,
SUCLG1, BACE2, IER3, AGRP, USP9X, DDX10, CUL2, CDKN2A-AS1, ZIC4, PCDHB1, TAS2R7, ULK1, CRTC1, DCLRE1A, IL33, ST8SIA2, RPP30, H2BC15, LPAL2, ALG6, PSMD12, ASIP, GNAL, BLZF1, CHMP4A,
GNL3LP1, RPS10, PIKFYVE, RERE, NRG2, NPM3, CYP2A7P1, ST20, MAPK13, LOC100130741, CTNNBIP1, CST2, LPO, MSRB2, CENPF, MTO1, GP6, ADGRE5, AZGP1P1, PIN1P1, PRDM16, NUDT1, RUNX2, EVI5, SIGLEC5
